Organism: Homo sapiens
Source: ChEA3 benchmark signatures
Content: genes that go up after a single transcription factor is knocked out, knocked down or overexpressed (GEO study)

Genes (302):
NUCB1, ATP13A2, ITGB5, CAMTA2, ACTB, GOLGA2, CMIP, ST6GAL1, SEMA3B, SUSD2, CLIP2, TGOLN2, AFP, WASF2, EPB41L1, RAB17, MT2A, MARCKSL1, ITGA2, KLF6, G6PD, CNKSR3, S100A6, FTL, DBNDD1,
JUP, KIF1C, APOE, MCL1, ABCC2, HPCAL1, ERCC1, MT-ND6, DAB2IP, LGALS1, SERPINA1, MT-CO1, HSPA1B, PLXND1, LAMA5, INTS1, SLC22A5, PSD4, S100A1, CPLX2, PHLDB1, NBEAL2, FARP1, ARHGEF1, ACLY,
OAF, ARHGEF28, TTYH3, ATP11A, CLIC1, BCL9L, LSS, MT-CO2, KRT19, PCK1, MAP4, NES, AP1G2, HSPA8, PACS1, MATN3, RNPEPL1, NPLOC4, RTKN, PODXL, MCRIP1, MACF1, RRBP1, ABCC3, DSP,
CAVIN1, HDGF, RPS15, SINHCAFP3, EPS8L2, SPTBN1, AXIN2, TGFB1, CDC42BPB, TRIM71, IFITM3, CYB5B, PEG10, MYO1E, LRP10, CHPF, TIMP1, FAT1, LAMB1, NEU1, MYADM, ATP1B1, ITPR3, PEG3, GORASP2,
TRPV2, ARFGAP3, SLC12A4, CLCN6, C4B_2, CSNK1G2, CALM3, MT-ND3, OAZ1, PYGB, KRT8, SH3BGRL3, RPL3P4, EMILIN1, NDUFAB1, VASP, REPIN1, TCAF1, NUMA1, ARPC1B, FLNA, IGF2BP1, DLK1, PLIN3, KIF3C,
AGFG2, RPS8, PLEC, LTBP3, BTBD9, PLCXD1, CHMP1A, RNF40, EIF4G1, SH3D19, TAPBP, MYRF, IER3, MOGAT1, CIC, HSPA1A, SLC16A3, PSMF1, SHC1, MT1E, DAD1, PLCD3, HEXA, AHNAK, KRT23,
APLP2, NME2, TM4SF1, MVD, HS1BP3, RERE, HSPG2, DYNC1H1, DOT1L, CST3, TXNIP, UTRN, RELN, DHX38, RBCK1, LDHA, HABP4, IFITM2, HUWE1, COMT, MED15, JUND, MT-ND5, ARF5, SLC67A1,
GPX1, KHNYN, TRIB1, ARHGDIA, AFDN, STAU1, PRRC2A, ADD1, GRB7, MINK1, RHOC, RAB3B, TGM2, CAPN1, MT-ND4, CSNK1D, LITAF, MT-ATP6, IGFBP4, FABP1, LMAN2, ABAT, TLN1, BMP4, ENC1,
WBP2, CD47, HMGA1, CARD10, MAVS, EHBP1L1, MTRNR2L12, ACSS2, MTRNR2L8, KALRN, CFLAR, S100A9, ATP1A1, BCL2L1, GSN, LYZ, PTPN23, CTSB, SEPTIN9, MARCHF8, SQLE, SRCIN1, PNPLA6, RPL35, TBX3,
AKR1C1, MVK, PITPNM2, SPINT1, CAMK2N1, FN1, WSB2, DMTN, SLC23A2, DNAJB1, CTSA, EGFR, HPD, GABRE, COASY, SLC20A1, UGDH, MVP, EGR1, GALNT2, TSPAN14, SQSTM1, MYO18A, EIF4B, APOA1,
SLC2A1, SMARCA4, RHOB, SURF4, CDKN1A, RPS20, H6PD, MDH2, DCTN1, RPL28, TGFBR2, ITGA10, TGFBR3, PLLP, IGF2, ASB1, AP2A1, DHCR7, TBC1D2B, TPCN1, LMNA, CYB5R3, RNF43, TOMM34, TMSB10,
EEF1A1, PLXNB2, SOD2, CAPN2, MXRA7, SRC, MLLT6, SPATS2L, LASP1, NHSL3, AP1M1, PLEKHB2, STK40, TP53INP2, WFS1, OST4, GNA12, FCGRT, PTMA, FBXO2, SLC39A14, MT-CYB, TMC6, RPS15A, PAQR7,
TIMP3, GCN1

Experiment: ARID2 SIRNA HEPG2 HUMAN GSE69567 RNASEQ UP
